CA-96-KH56_0.01uM
Homo sapiens, Harmonizome dataset NIBR DRUG-seq U2OS MoA Box Gene Expression Profiles

Dose=0.01uM, (5R)-3-methyl-5-phenyl-5H-[1,3]thiazolo[2,3-b]quinazoline (Novartis, 10221290)

Link: https://pubchem.ncbi.nlm.nih.gov/compound/10221290
Set type: drug perturbation
Association: gene-drug perturbation associations by differential expression of gene following drug perturbation
Measurement: gene expression by RNA-seq

Increased expression (1):
- ELOB (elongin B)
